Organism: Homo sapiens
Source: Enrichr library HDSigDB Human 2021
Set type: gene signatures collected for Huntington's disease research
Resource: https://www.hdinhd.org/

Genes (511):
SEMA3E CSDE1 MYO5A LDB2 PDE1C DLG2 TNR PANX2 ARMCX5-GPRASP2 NOVA2 UNC80 CORO1A CADPS ONECUT1 PCDHB6 SYP MLLT11 ELAVL2 UCHL1 RAB3A ESRRG AHI1 TCERG1 RNR2 FAIM2
OPRL1 AFF4 ENO2 PJA2 FGF14 LRFN5 GRIA2 SNTG1 VWA5A NBEA S1PR5 RAB9B PRICKLE2 PREPL ATRX TCEAL3 SMARCA1 ZNF488 MAGI2 SLC6A6 SLC2A3 STMN2 PLEKHA6 SNAP25 ZDHHC2
DCP2 SLC6A7 POU6F2 PCDHB7 DLG1 SLC45A1 PTPRR FAM120C CHST15 AJAP1 TRIM2 MT-ND4 HEATR5B WDR35 DGKG CDKL2 MBP PLCXD2 GNAL BEND4 WDR6 LMO3 MFSD6 PRKAR2B TRIO
CASK SEZ6L2 ZNF281 ATP1A3 PHLPP1 ZFHX4 TBC1D15 ZNF451 USP22 CEP170B MLIP TPPP ADCY1 TUNAR ATP6V1G2 DCX PCM1 HECW1 FNDC5 PGM2L1 NEXMIF XRN1 TPP2 PAK3 STAC2
PTPRN2 PPFIA2 DNM2 SYN1 ELAVL4 SHISA7 CORO1C RBFOX2 UBQLN2 KIF1A GLUD1 CPD PURB NMNAT2 MARCKS STXBP5L SACS SPOCK1 SCN2A NALCN SILC1 RASGRF1 DIRAS2 PDE1A DDX3Y
MAP1B KITLG TMEM59L HECTD1 EDIL3 TRIM66 ZDBF2 ASNS MCTP1 AMER3 NORAD DIP2B SV2A NAPB SMIM13 GRIA4 TAC1 HSPH1 AGTPBP1 OPA1 CDH18 TNNT2 RUFY3 DMXL2 DOCK10
AGAP1 MT-CO1 USP11 B3GALNT1 RNF227 NRIP2 PUM2 RAPGEF5 BCAT1 BIRC6 NAP1L2 INSYN2B ANKRD34C DPYSL2 WASF1 HSPA12A KCNA1 SNCA PNMA2 SYNJ1 KRT222 LIN7B RAB3C SLITRK1 SORL1
GPRASP1 GAP43 LUZP1 HS3ST4 KCNAB3 SMIM10L2A CELF4 INSIG1 UBR4 KLHL23 SH3BP5 MYO9A ARL4C CAMK2B RIMS1 STMN3 KCNC2 PRPF8 KIF5A PROX1 NDRG4 RBFOX3 AK5 VGF NELL2
TMEM151A ZNF711 DDX3X GABRG3 VSNL1 ETS2 SPRN PRRT3 PLXNB3 NTNG1 KLF10 UBB PDS5B MAST1 DIXDC1 DPP10 NCDN GABRG2 TSPYL4 CD34 NYAP2 PRMT8 SLC2A14 CPLX1 GHITM
MEF2D STRBP AAK1 CSRNP3 SLC6A15 KCNG1 SMIM10L2B CKMT1A SKIL TCEAL5 WDFY3 BEND6 CACNA2D1 TSPYL6 PKP4 MICU3 ANKRD34A PIK3CD MT-CYB ARL5B BCAS3 CLTC LRP1B RALYL CYFIP2
TMEM278 ZKSCAN1 NECAB1 KCND2 RSF1 GPRASP2 ZDHHC21 ROCK2 UBR5 KLC1 NAV1 STOX2 USP13 SMIM10L1 NDRG1 NUCLEOLIN ARHGAP26 GLUD2 YOD1 TCAF1 KNDC1 DNAJC27 DGKI PPIP5K2 LRPPRC
SEPTIN4 TTLL7 GNG3 SEMA3A ATL1 SLC4A7 YWHAG TRIM44 BCL11A HTR5A FAM3C PRR36 MYCBP2 CBX4 GAD2 ACTL6B NDN PPP1CB TASOR MAPK8IP3 NPY1R SYNGR3 TSPYL1 DNAJC6 RANBP6
APBB2 SMIM10 DNM1 MAP9 GABRA5 MADD NR4A2 CTC1 CSMD3 GJD2 ZNF329 SBNO1 DPYSL4 SGCZ EEF1A2 PPM1L RN7SK SRSF12 DOCK3 CACNB4 MEF2C CKMT1B WDR7 MRTFB SMS
ICA1 TAF1 PRKAR1B LIN7A DYNC1H1 ANLN POLR2A SF3B1 REV3L PUM1 KIF5C PEX5L HSPD1 ERMN HNRNPD PDE4D MARCHF1 REPS2 SNAP91 SNRNP200 SCN3B CDKL5 PTCHD4 MAT2A RIT2
STAU2 HERC1 NEFL ZNF483 CTNNA2 FRRS1L GLS SLC2A13 INA LDB3 ADAP1 RELCH USP9X CLSTN2 SLC8A1 INO80D USP29 MEF2A SEPTIN3 CSRNP2 SARM1 ZNF292 RASGEF1B NEURL1B ARFGEF3
LRP11 CA7 SCG2 LAMP5 RTN1 CLVS2 NEFH SCN1A RALGAPA1 ZBTB37 HPCAL4 USP9Y CNP GRIN2B GABRB2 KIF5B MAP7D2 TUBB4A GNG4 RGS8 CNIH2 PELI3 SYT1 NRSN2 TRRAP
TRO AKT3 KIAA0513 ENAH SYT7 TANC2 DZANK1 RAPGEF4 FAXC NF1 SLC24A2 P2RY1 PSD3 NCOA7 NOL8 NSF NUP155 DNM3 PIGM OLFM3 VPS13D CUL1 GDA BASP1 KCNIP4
LARP6 STXBP1 S100PBP COPA SMG1 SLC12A6 AP2B1 HSPA4 DCLK3 TMEM196 STX1B MT-ND1 GABRA1 WDR37 IL1RAPL1 TENM1 CBLN1 CREG2 SH3YL1 UBC ELAVL3 MYH10 HDGFL3 PPIP5K1 MATR3
SNX13 GRIN1 USP34 CCDC177 SYT4 CALB1 LGI1 NEFM PTK2 PRKACB CHL1 SETX DDX20 PEAK1 TSPYL2 OPCML DDX5 MAGEE1 SYN2 ARHGAP21 EML6 NEDD4 CACNA1B STUM HECTD4
DHX9 TAF1L OSBPL6 PTPRN RPH3A MBD5 FAM78B GNAI1 GDAP1 GOT1 SULT4A1 SHANK1 FAM169A HAPLN4 TMEM178B SYT16 RFTN1 SH3GL2 AKAP5 GIGYF2 FOXO6 FNIP1 SLITRK4 FRY KCNJ9
RPRM LY6H AKAP11 SAMD15 ICA1L LEMD3 CD200 PRRG3 CIRBP CAMTA1 RHOV

Gene set: Genes Up-Regulated In Astrocytes Of HdhQ170 Vs HdhQ20 PMID32681824
Study: PMID:32681824
